Organism: Mus musculus
Source: Enrichr library HDSigDB Mouse 2021
Set type: gene signatures collected for Huntington's disease research
Resource: https://www.hdinhd.org/

Genes (183):
Bmerb1 Dido1 Abca6 Hoxa9 Brap Jag1 Cux1 Ccdc92 Klf4 Fignl1 Ccn4 Spink5 Ubtf Gcc2 Rcn1 Muc1 Fat3 Cdc42se1 Meltf Papss1 Mdp1 Osbp2 Tti2 Fam89a Neu4
Tmtc1 Smoc1 Ppp2r5e Pick1 Actr6 Saraf Mageb4 Ppp3cb Golga7 Pitpnc1 Epn2 Nod1 Klhl32 Slc25a3 Pknox2 Agxt Mia3 Zc3h14 Eps8l1 Nrros Tsnaxip1 Thumpd1 Pdcl2 Gtsf1 Mrps2
Adgra3 Tcf21 Fbxo32 Safb Slc52a3 Heph Edn3 Rabep1 Ngfr Aebp2 Hmgcs2 Nsmce4a Sart1 S100b Gchfr Scp2 Lrch2 Plec Txnrd2 Dlgap2 Hspb6 Slamf7 Pcyox1l Sorbs1 Galnt12
Crabp2 Bcr Fbxl6 Ldlrap1 Mbtps2 Lmbrd1 Zcwpw1 Sh3kbp1 Arfrp1 Ppp1r7 Tgfb1i1 Rpia Pitrm1 Shisa9 Cyfip2 Mcidas Sphk2 Tph2 Fabp5 Rfx7 Calb2 Per2 Smarca2 Mylk2 Cela3b
Mcoln1 Insl3 Becn2 Bysl Eif4g2 Hgs Esco1 Jade3 Snx13 Rad1 Saxo6 Slc2a2 Kash5 Mrpl35 Cdk2ap1rt Arap1 Fcer1g Morf4l2 Enc1 Mgarp Ero1b Tmem9b Fkbp8 Bloc1s1 Dio1
Rnf17 Tsn Taf9b Zbtb33 Rarb Cfl1 Cylc1 Rhoj F2r Plin3 Ppm1k Seh1l Tnrc6b Cdkl2 Ftsj3 Sbno1 Foxp3 Ptpdc1 Adamts19 Spag6l Izumo4 Ttyh2 Zc3hav1 Mrpl22 Inhbe
Gpr22 Plppr1 Helz Coa3 Csnk1d Tut1 Dck Dapk3 Kyat3 Ybx3 Lrrfip1 Adap1 Slc5a10 Nfasc Plcb4 Vps13c Huwe1 Sp110 Slc2a8 Abcd3 Pm20d1 Arhgap39 Tln2 Cdh18 Foxd4
Vgll4 Psmd11 Vma21 Foxp1 Bckdk Dnah1 Dhx9 Asph

Gene list: Influence Of REST Knock Down On Expression In HdhQ7 Control Mice GSE42107
Study: GSE42107
